Organism: Homo sapiens
Source: Harmonizome dataset CMAP Signatures of Differentially Expressed Genes for Small Molecules
Set type: small molecule perturbation
Association: gene-small molecule associations by differential expression of gene following small molecule perturbation
Measurement: gene expression by microarray

Increased expression (99):
ABLIM3, ADISSP, APOA1, ARAP3, ARRB2, AXIN1, BIK, BMAL1, BMP7, BRAP, CCDC87, CDC25A, CHRNB2, CLDN17, CLMN, COL6A3, COMMD9, COPG2IT1, CPD, CRISPLD2, CYLD, CYP26A1, CYP26B1, CYP2J2, DHPS,
DHRS3, DRC4, DYRK2, EPAS1, ESR1, FANCF, FASTK, FN1, GABPB1, GDPD5, GJA5, GLG1, GLI3, GPR107, GULP1, H3C8, H4C11, HCAR3, HIRIP3, HOXA1, HOXA5, HPS1, HTR1B, IFITM1, IL15RA,
LARP4B, LMF2, LRP5, MAGOHB, MAP3K1, MAPK8, MASP2, MAST2, MNAT1, NADK, NAGPA, NOL6, NR0B2, NR2F6, ORC4, OXLD1, PAIP2B, PBX1, PCGF1, PCTP, PCYT1B, PEX14, PHLDA1, POU5F1B, PRKCA,
PRKCD, PRRC2B, RAI14, RECQL5, RRP12, SCNN1A, SHB, SKAP2, SLC18A3, SLC25A17, SMAD3, SMPD2, SNX10, SOX9, SZRD1, TJP3, TMEM70, TMPRSS2, TMSB4Y, TOB2, TRAFD1, VPS33B, VRK3, ZNF710

Decreased expression (99):
ADAMTS6 ADRA2B ALDH2 ALOX5AP AMN APOBEC2 ASAP1-IT1 ATXN3L BCL2L14 CCDC7 CCL11 CCNP CD5 CHGB CHRNA2 CLBA1 CLCN2 CRYAB DAGLA DOC2A DRP2 DUSP13B EGR3 EPN3 EXOC2
FCGR1BP FOXD1 GALR3 GPA33 GPR87 GSTA4 GUF1 HAND1 HAO1 HOXB1 HPGDS ID3 IFI35 IL10RA IL22 INA INO80D IREB2 IRF2 IRF8 ITGA5 KIR2DL5A KIR3DS1 KLHL36 LCT
LEFTY1 LEMD3 LGALS13 LRFN4 LY86 MAOB MED31 MFGE8 MICB MINDY3 MIR22HG MYL1 NLRP2 NPR3 OR52A1 PCP4 PER3 PGC PHLDA2 PHOX2B PIK3C2B PON3 RASL11B RGL1 RGP1
RIN1 RTL10 SCIN SERPINB10 SLC25A22 SLC28A3 SLC46A3 SLC9A8 SPRYD7 STAG3L1 SYNDIG1 TBC1D16 TCP10L TGFBR1 TINF2 TNFSF8 TP53I3 UBQLN3 VASP ZBTB11 ZBTB39 ZKSCAN3 ZNF184 ZNF562

Gene list: tretinoin-384
